Organism: Homo sapiens
Source: Harmonizome dataset NIBR DRUG-seq U2OS MoA Box Gene Expression Profiles
Set type: drug perturbation
Association: gene-drug perturbation associations by differential expression of gene following drug perturbation
Measurement: gene expression by RNA-seq

Increased expression (24):
- S100A11 (S100 calcium binding protein A11)
- CDC20 (cell division cycle 20)
- LGALS1 (galectin 1)
- LSM7 (LSM7 homolog, U6 small nuclear RNA and mRNA degradation associated)
- CUTA (cutA divalent cation tolerance homolog)
- DDTL (D-dopachrome tautomerase like)
- PSMB6 (proteasome 20S subunit beta 6)
- UBC (ubiquitin C)
- GSTP1 (glutathione S-transferase pi 1)
- NDUFB7 (NADH:ubiquinone oxidoreductase subunit B7)
- TIMP1 (TIMP metallopeptidase inhibitor 1)
- NDUFA11 (NADH:ubiquinone oxidoreductase subunit A11)
- SLC12A5 (solute carrier family 12 member 5)
- ELOB (elongin B)
- S100A9 (S100 calcium binding protein A9)
- BLOC1S1 (biogenesis of lysosomal organelles complex 1 subunit 1)
- NDUFB11 (NADH:ubiquinone oxidoreductase subunit B11)
- C12orf57 (chromosome 12 open reading frame 57)
- RPS9 (ribosomal protein S9)
- S100A6 (S100 calcium binding protein A6)
- FAU (FAU ubiquitin like and ribosomal protein S30 fusion)
- TNNT1 (troponin T1, slow skeletal type)
- EEF1D (eukaryotic translation elongation factor 1 delta)
- RPP21 (ribonuclease P subunit p21)

Gene set: CA-39-ZJ18_0.1uM
Dose=0.1uM, Aspirin, Non-Steroidal Antiinflammatory Drugs;Nitric Oxide Donors;Cyclooxygenase-1 Inhibitors;Cyclooxygenase-2 Inhibitors;TP53 Expression Enhancers targeting PTGS1, PTGS2, TP53 (Novartis, 2244)
Link: https://pubchem.ncbi.nlm.nih.gov/compound/2244
